# BRD-K41206520

Organism: Homo sapiens
Source: Harmonizome dataset LINCS L1000 CMAP Chemical Perturbation Consensus Signatures
Set type: small molecule perturbation
Association: gene-small molecule associations by differential expression of gene following small molecule perturbation
Measurement: gene expression by L1000 assay

Increased expression (287):
TBC1D2B, SOX2, GRAP2, ITPKB, TNXB, WAS, ZNF672, CDC25B, ST7, CKAP5, CX3CL1, CDK12, NOD1, LAMP1, USP9X, PRAF2, SAFB, PIK3C2B, LRRC36, FOXO4, SDHAP1, STARD3, DDX24, RANBP10, ESYT1,
BICRA, SLC25A1, DNM1, SIRT2, ILRUN, USP11, FLOT2, ICMT, PCYOX1, DNAI1, PLAGL2, ATF7IP2, ARAF, VPS4A, FAXDC2, TAL1, PPP2R5A, ACAD10, CCL22, CHST3, ATP6AP1, TMCC2, NOS2, IL3RA, DNAH9,
DYNC1H1, PLCG1, WWP2, SYNRG, RHOG, BAG6, DDB1, TTC3, MAP4K1, MGLL, METTL13, PSMD3, PPT2, C1QL1, DIRAS3, PLTP, STXBP1, FNBP4, TMBIM6, IL21R, CHD4, SMPD1, GLG1, MARK3, SSRP1,
HERC1, LILRB5, TPP1, ASIC4, DNAI2, USP20, RPS6KA2, SYNE2, BMP1, IK, MED1, RHAG, AATF, THOC2, EBF2, KCNG2, IDH3G, PCDHA3, TAPBP, UBA1, DAB2, GIMAP5, NPHP4, ITGA9, ATG9A,
OS9, DCTN2, DENND1C, APPBP2, RNF24, ZFHX2, FYN, EIF5B, SCAMP2, RBM10, PTGIR, ITIH5, ALDH18A1, MGAT3, TNPO3, PAQR6, IGF2R, CHERP, GDF5, HECTD3, PSMC4, PTPRS, TATDN2, MATN1, TM7SF2,
KIF1B, TRIM26, TPR, GPI, MAP1A, RELA, CENPF, MAP3K4, EFNA1, YLPM1, PPP2R1B, WNK1, DNAH6, GDPD3, PRKD2, GNL1, LGALS8, VPS39, EGFR, DCSTAMP, SAMD14, KDM1A, GRK6, TPPP3, RNF122,
EEIG1, ACACB, PCSK7, ENO2, EPS8, QPRT, SEMA3G, CCDC71, HIP1, LSS, CS, SEC61A1, CIITA, ZNF451, PIP4K2B, ZNF862, OAZ2, TENT4A, ACTN4, REM1, MPRIP, AQP7, MYO6, SEC24C, CD6,
CEMIP2, ALDOC, NPR1, RHD, FAM222B, ACO2, ATP2B4, KDM2A, TAP2, ANK1, SUMO1, NASP, SELENBP1, TNS1, ACTR1A, PTBP1, EBI3, CLCN3, VASH1, VCP, HARS1, ARID3B, TTLL3, DDR2, CDIPT,
DDAH2, CLN8, REN, XPC, ATP13A1, GAS7, CYLD, MAPK13, PPIG, ITGB3, KIF21B, ATG13, INF2, KAT6A, SRSF4, LY9, LRP1, CPSF6, ANKZF1, ANGPTL2, GSDMB, PRRC2A, IL6R, KMT2A, CLIP2,
SYNPO, CPM, SLC19A3, ASAP3, NRDC, RASSF2, CLEC1B, APOL2, SRPRA, SETD1A, PTDSS1, ENGASE, PROS1, MC1R, CRYGB, UBAP2L, CSPG4, TBC1D10B, TUBB2B, S1PR2, KCNQ3, CCL2, NPEPL1, B9D2, MAN2A1,
CCND3, SPAG5, HEG1, ANKFY1, ITPKC, GPX3, PPME1, MAP1LC3C, ASH1L, BCL2, ZNF646, RRAGD, PLXNA3, DCP1A, ASF1B, DUSP14, MYO1D, TBC1D13, TACC1, TEX261, GRB7, NOCT, NUP188, HSPB8, SASH1,
CEACAM21, EXOC3, SLC38A7, TIAM1, PLOD3, MVP, GALNT2, ASXL1, DHCR7, TIE1, PFKFB4, SLC25A28

Decreased expression (251):
SV2B, EXT1, PDS5B, LYPD3, AP1AR, GABRA1, PPP3CA, SFMBT1, NUAK1, MGST2, CSTA, ZKSCAN7, ZNF280D, DCAF17, DIO2, MRPS18C, PPP1R3A, ADGRA3, GABRG2, CDH18, SCN2A, GABRA4, NEK4, GPN1, DCK,
PAGE4, TTPA, CDH10, MED4, MRPL46, PARP11, TMEM268, LINC00472, QRSL1, LIAS, EXOSC8, PGGT1B, MAGOHB, FHIT, PCTP, GRM1, MTAP, FAM76A, SOX15, PPP4R3B, EXOSC2, DUS4L, RAD52, PAM16, CLDN8,
ABCC8, PNPLA4, WASHC3, TGIF1, RFC3, GRPEL1, C5, GLOD4, SNAI2, GPALPP1, TBC1D9, DGKB, CKS1B, GEMIN6, MYBPC1, TRAPPC13, RFPL1S, BTBD8, KCNV1, CLEC5A, PTEN, MAP3K20, DLGAP2, TTC33, SUV39H2,
UMPS, DLG2, RWDD3, PTH2R, CASP1, NMT2, CUX2, AZI2, LGI1, PCLO, DNAJC15, NXN, BCAP29, DTWD1, PCDH8, CD86, MRPL57, CCZ1B, AIMP1, CYB5R4, EIF4E, EIPR1, SLC12A5, BMI1, RMI1,
APTX, GIN1, THAP10, UBE2K, S100A14, APIP, ZNF804A, POLR2G, ATRAID, COA3, BOLA1, OMD, GATB, MAK16, SLC34A1, NUDT15, STEAP1, SCAI, POSTN, FERRY3, FAM204A, ERCC8, RANBP1, H1-0, FTCD,
RAD51B, TMEM33, THAP4, GTF2H5, FZD7, FAM216A, ASMTL, GTF2F2, MGMT, SLC16A6, VRK2, NDUFAB1, EMC8, FABP5, TBR1, MRPS28, COL4A6, AIMP2, PCDH7, SLC25A12, TMOD2, CLEC4A, THUMPD2, RNASEH2B, SNX16,
CASD1, RABEPK, MRPL24, TBL1XR1, LY6D, NDUFS1, H3C1, PDLIM5, ZNF593, CDKN2AIP, NXPE3, ZNF365, SATB2, PPFIA2, MMADHC, KRABD4, HSF2BP, ANAPC10, RFPL2, OXLD1, EOGT, OGFRL1, AAK1, NTHL1, STYK1,
HPX, MRPL34, CCNB1IP1, GTPBP4, PTPRG, PRRG2, PRDX3, TLK1, PLK2, SMPDL3A, MAP2K4, KYNU, FCER1A, NELL1, NEK3, RPL23AP7, CUL5, BBS7, MRPL19, CORIN, ZNF236, NCF2, MRPL20, STAG3L4, QTGAL,
TIMM8B, LLPH, ZNF287, RPH3A, MYT1L, ETV6, ROR2, ZMAT4, DSN1, MTMR6, GJB3, ANXA10, TUSC3, TBL1Y, PRKACB, NAMPT, MRM3, ARF6, TMEM267, PRIM1, COX7C, IL17A, TRMT61B, RIMS2, TEX11,
ATG7, C17orf75, MRPL9, EREG, MGAT2, CPLANE1, TRPC1, GUF1, CYP4F11, MRPS14, MAT2B, CROT, CCK, CDKN2A, RPL26L1, ATF1, LRRTM4, EIF2S1, METTL5, EVI2A, MPHOSPH6, PMCHL1, HBS1L, MRTO4, MFF,
CHML
